Set: Irf5 Irf3 Plasmacytoid Dendritic GSE108526 1
Species: Homo sapiens
Database: Enrichr library RNAseq Automatic GEO Signatures Human
Study: GSE108526
Set type: genes differentially expressed between conditions of a GEO RNA-seq study

Up-regulated or higher (250):
ACKR1, ADAM19, ADAP2, ADAR, AFF1, AKAP13, ALCAM, ANKIB1, ANXA1, ANXA2, APOBEC3F, APOL1, APOL6, ARHGEF3, ARL6IP5, ARRDC3, ATF5, ATP6V1H, AXL, B3GNT2, BCL2L11, BCL2L13, BID, BIRC3, BMF,
BTN3A1, BTN3A3, C1orf54, C4A, CASP10, CASP7, CCDC71L, CCR7, CCRL2, CCSER2, CD36, CD38, CD55, CD69, CD70, CD83, CDK17, CDKN1A, CDKN2B, CFLAR, CHMP5, CILK1, CLEC2B, CMTR1, CPEB2,
CRLF2, CRYBG1, CTTNBP2NL, CX3CR1, CYLD, CYRIA, DAPP1, DDR2, DDX60, DHX58, DOCK10, DOCK8, DTX3L, DYNLT1, ECM1, EHD4, EIF2AK2, ENPP2, EPSTI1, ETV3, ETV6, EXOSC9, EZR, FAM135A, FAS,
FBXO6, FCGR1A, GBP2, GCA, GCNT1, GCNT2, GIMAP2, GMPR, GNG5, GPR183, HERPUD2, HLA-E, HMGB1P17, HPS5, HSH2D, IFI16, IFI35, IFI44, IFIH1, IFIT1, IFIT5, IGF2R, IGFBP4, IKZF2, IL10RA,
IL2RG, INTS12, IRF1, IRF4, IRF9, ISG15, ISG20, ITPR1, JAG1, JAK1, JOSD1, KIF1B, KYNU, LACTB, LAP3, LGALS3, LGALS9, LILRB1, LMO2, LYN, MAML2, MASTL, MCL1, MFN1, MLKL,
MS4A7, MTMR11, MX1, MX2, MYD88, MYOF, N4BP1, NAMPT, NAMPTP1, NCOA7, NEXN, NFE2L3, NFKB1, NFKB2, NFKBIA, NFKBIE, NIBAN1, NOD2, NONOP2, NRG2, NT5C3A, OAS1, OAS2, OPTN, PARP12,
PARP14, PARP4, PARP9, PATL2, PAX5, PDE4B, PDE7A, PELI1, PHF11, PLAAT2, PLSCR1, PML, PNPT1, PPA1, PPM1K, PPP4R1L, PTPN1, PTPRC, PTPRO, RAB29, RAB8B, RAB9A, RASGEF1B, RASGRP3, REL,
RELB, RGL1, RGS2, RIGI, RMC1, RNF213, RP11-717K11.2, RP2, RTP4, RUBCN, RXFP1, S100A10, SAMD9, SAMD9L, SAT1, SCLT1, SEC61B, SERPINB1, SIPA1L1, SLAMF7, SLC41A2, SLFN12, SLFN5, SMTNL1, SNX2,
SNX20, SP100, SP110, SP140, SP140L, SPAG6, SPATS2L, SRGAP2, STAP1, STAT1, STAT2, STAT3, STAT5A, STX17, TANK, TAP1, TCN2, TDRD7, THEMIS2, TLR7, TMCC3, TMPRSS13, TNFRSF9, TNFSF10, TNFSF13,
TNFSF13B, TNFSF4, TOMM34, TOR1B, TPM4, TRAFD1, TRANK1, TRDC, TREML1, TRIM21, TRIM22, TRIM25, TRIM34, TRIM5, TRIM69, TYMP, UBA7, UBE2L6, USP18, USP25, XAF1, XIRP1, XRN1, ZFYVE26, ZNG1B

Down-regulated or lower (249):
ABCB6, ABCC5, AC240274.1, ACP5, ACTN1, ACVR2B, ADAM22, ADCY9, ADGRA3, ADGRE2, ADGRG5, AEBP1, AFF3, AKAP1, ALDH5A1, AMIGO2, AOX3P, AP000347.4, ARTN, ATP13A2, ATP1A3, ATPSCKMT, B4GALT2, BCAS4, BCS1L,
BDH1, BEND3, BNIP3P41, C11orf21, C8orf33, CA8, CCDC121, CCDC136, CCDC142, CD1E, CD3E, CDK5R1, CENPT, CENPV, CERK, CHCHD4, CHRNE, CHST15, CIDEB, CIRBP, CLIP2, CNNM3, CNTROB, COG8, CRACD,
CRIM1, CYB5R5, DBNDD2, DCTD, DERL3, DHFR, DIS3L, DOK3, DPY19L3, DUSP7, DYRK3, ENHO, EPAS1, EPB41L1, EPHB3, ERCC1, ERGIC1, ERVMER34-1, EXO1, EXOSC2, FAAH, FAM168B, FAM78A, FANCE, FCRL4,
FOXRED2, FTH1, GBGT1, GDF11, GFI1, GFOD2, GFRA2, GINS3, GLRB, GNG7, GOLGA8N, GPAM, GPATCH4, GPD1L, GRIN2B, GSR, HEMK2, HENMT1, HPD, HPDL, ICMT, IGLC1, IGLC2, IGLL1, IGLL5,
IL16, ILDR2, IMPDH1, ING5, INSM1, IVD, KANK2, KAZALD1, KCNJ12, KCNK17, KCNN2, KIF17, KIF21B, KIZ, KLHL33, LAIR1, LAT2, LDLRAD2, LEF1, LINC02693, LPCAT1, MAGEF1, MANEAL, MAZ, MDFI,
MEGF10, METAP1D, MEX3B, MFAP3L, MPRIP, MRI1, MTUS2, MYO18A, MYORG, NBPF1, NCF1B, NCF1C, NGFR, NHERF1, NLE1, NLN, NLRC3, NLRP3, NOP56, NPTXR, NT5DC2, NUDT17, OBSL1, OCA2, PANK1,
PAPLN, PARM1, PHLDB1, PIP4K2B, PIR, PITHD1, PKP4, PLD4, PLVAP, PMEPA1, PMVK, POLR1E, POLR1G, PPARGC1B, PPP1R14C, PRELID3A, PRKCA, PRKCB, PROB1, PRR5L, PTPN7, RAB15, RAB37, RAD51D, RASD1,
RASGRP2, RCC1, RCOR3, RELN, RFLNB, RHOBTB2, RIOX2, RNASEH2C, RRS1, RSAD1, RUNX1, SCLY, SEMA4C, SEMA6D, SFXN2, SFXN4, SHD, SHMT2, SIGLEC17P, SIGMAR1, SLAMF8, SLC25A15, SLC29A1, SLC37A4, SLC43A1,
SLC47A1, SLITRK5, SMAD6, SMAD9, SMOC2, SMYD2, SOCS7, SORD, SPATA33, SPIN4, SRXN1, ST3GAL1, STYK1, SYK, TBC1D13, TCF7L1, TDRD1, TFCP2L1, TGFBR3, TGFBRAP1, TIMCC, TLN2, TMEM221, TMEM25, TMEM86A,
TOX, TRABD2A, TRIM27, TRIM65, TSHZ1, TTC24, TTC3, TUBA8, TYRO3, UBIAD1, UHRF1, UNG, USP22, VPREB1, WDR5, XK, XXYLT1, XYLB, XYLT2, ZC3H8, ZNF343, ZNF385C, ZNF778, ZNF791
